Gene list: SA-1460192
Species: Homo sapiens
Database: Enrichr library LINCS L1000 Chem Pert Consensus Sigs
Set type: genes differentially expressed after treatment with a drug or compound
Resource: https://maayanlab.cloud/sigcom-lincs/#/Download

Up-regulated or higher (246):
TMPRSS3, SULT1C2, CRISPLD2, BCL6, BEX1, SPARC, LETMD1, SLC67A1, EHF, IL32, LTBP3, CXCL10, SLC3A1, WASF1, TFPI2, CPD, PPA1, CRISP3, BIK, FLOT1, VPS28, SERPINA5, GDF15, SCYL3, CLDN10,
THBS2, PXDN, AHCYL1, ALCAM, KYNU, CAMK2N1, SLC12A7, CXCL9, CHAC1, TNFSF10, PSMB9, TSEN2, PFN2, TP53, NFKBIA, HDGFL3, GBP1, CFI, UGT2B28, CSTA, ZNF395, PTGIS, BEX3, PPM1H, FMO3,
NMU, EPCAM, TGM2, TNFAIP6, MID1IP1, KRT19, DCN, TBC1D16, PROM1, HNMT, MEIS1, SCGB2A1, UBL3, LBP, PDE4DIP, COL5A1, ADAMTS5, SPINK1, WFDC2, SERPING1, PSMB8, CSRP1, MXRA5, CCDC90B, ZNF423,
ALB, NUPR1, SERPINF1, SPATA20, PITPNC1, ORAI3, ARMCX6, SLC2A10, VCAM1, PLCB4, RAB6A, VCAN, DEFB1, ACSL5, APOL1, PAN2, DEPP1, TRIOBP, SOX11, NDFIP1, CLGN, ZBTB18, SCD, SORD, SERPINB1,
C3, COL3A1, SULF1, ELOVL5, ATP6V1D, LOX, KMO, SHTN1, HP, ZNF467, KRT7, GATA6, TESMIN, SCARB2, TMSB15A, DUSP10, S100A7, DEPTOR, MECOM, MLPH, SPG11, SOX9, HTRA1, TSPAN8, ADD3,
NKX3-1, PLA1A, TRIM22, CFB, ANXA4, COL15A1, PLAAT3, LCN2, CCNG1, IFITM3, CCL20, AGT, LTA4H, SERPINA3, NRIP1, C1RL, LAMC1, F5, LRRC15, ADAMTS1, KMT5B, HNRNPH2, RPIA, MANSC1, CD164,
BHLHE41, CXCL13, CHST15, HACD1, SRC, IFITM1, RAD23B, SLC38A2, NNMT, NELFCD, TMEM135, LTF, MMP11, MMP7, LMO2, SEMA3C, STXBP2, CD200, GRAMD2B, EFHD1, CBS, RBM3, PLXNC1, PSMD10, DDIT4,
GNAS, RAB13, VTCN1, ALOX5, PLOD2, CPT1A, ALDH1A1, GASK1B, MCTP1, EIF4B, VNN1, ITGAV, TBC1D4, MYO6, SPINK2, AAMDC, TCEAL9, STK38L, GPX4, NID2, RRAGD, RCN1, NCK1, EGFL6, TTC3,
FTH1, BEX4, PCMTD2, TUBA1A, SORT1, GALNT7, TPST2, SGK1, ACTA2, ANXA3, SLC29A2, RHOB, PCOLCE, UBE2L6, AKR1C3, KRT18, PHYH, TMC5, SOD2, SELENOP, CD52, STC2, CP, MMP2, RIPOR2,
S100A8, VEGFC, ZFPM2, GBP2, TSC22D3, INHBB, RARRES2, KRT23, IFITM2, ARMCX2, IFI16, TCEA2, RGS13, ACVR2A, ATP13A3, G0S2, TOM1L1, F12, SDCBP, LUM, PLPP2

Down-regulated or lower (244):
SPHK1, DSG1, BAG1, EXOSC2, TNC, CD320, NR1H2, LGALSL, PDE2A, NFATC3, OPN3, ORC5, FABP5, BIN3, PID1, RAMP3, SIK1, CHP2, IGFLR1, FCGBP, FMOD, PCDH9, DMD, FBXO2, MT1G,
KIF15, BCAS1, BTG3, TGFBI, TENT5A, OASL, MRPS12, FRZB, CEBPZ, MICALL2, ZNF586, HBB, FGFR3, TACC1, PLXNA2, CXCL14, CASP10, STX1A, TOR1A, CCN2, CPS1, MT1HL1, TMEM158, CENPN, MYOC,
MT1H, S100P, NKX2-1, PIMREG, TIMM9, WIPI2, EXO1, SIVA1, CKLF, TXNIP, TLE4, KDM5D, ATF5, EPN2, PTPRN2, DIO2, TUBB2A, ZNF124, SERPINB5, P3H2, PCSK1N, FSCN1, CALML5, LYPD3, IL17RB,
ORC6, SLC17A7, GINS2, PPIF, SNRPA1, FGL2, ST3GAL4, HOPX, NOP56, ZNF134, LMO3, KLF5, CCNE1, LRRFIP1, ID1, DTYMK, TFF3, CDCA4, NCAM1, AQP3, FGFBP1, GPNMB, MUC2, MALL, CIAPIN1,
FBXL12, TSPAN7, P2RX5, PARP2, IL7R, CCND2, BMP4, SDF2L1, DSC3, THBD, CLTB, GBA3, PUS7, FANCA, TBXA2R, IL1R2, TNFRSF21, POLR3K, ARPC5L, PTPRZ1, CTSW, IKZF1, HSPA1A, TARP, TUBB3,
PF4, AVPI1, CDC45, FLNA, DENND1B, DLX2, TGFBR3, PLK1, KCTD5, HMOX1, SDC2, ZG16, PLN, GPC1, SCN3B, DDX10, SMOX, SPINK5, GRIA2, ITGB1BP1, BMP2, COBL, IVL, FOSL1, SLC35D1,
SUV39H1, CWH43, SFRP1, PKP1, NUTF2, PCSK1, MT2A, SPRY2, PDPK1, RELN, APOC2, CHRNA3, GPX3, AHCYL2, TXNDC15, NETO2, TSPAN13, CKS1B, INAVA, GUCA2A, CLCA1, NTRK2, SHCBP1, DDX3Y, CPA4,
PRELP, TXN, POLE2, TRIM29, AKIRIN1, MT1E, CBR3, RAB11FIP1, DCTPP1, NPTX1, TUBB4B, CCNB2, TIMM22, PDE4D, HJURP, CEACAM5, SCGB1A1, ITGA8, RRM2, DTL, TRIM14, ADCY9, ANKRD11, AGPAT5, IL18,
FN1, ATP5MC1, SCNN1B, ACOT7, LY6D, KLHL21, DUSP7, LYVE1, EIF5A, WWTR1, EIF1AY, DSC1, ZNF211, CDC25A, SNTB2, IFRD2, ATP5MC3, CPB1, COL17A1, GPD1L, RFC5, RPS4Y1, PON3, NSDHL, EFNB2,
CDSN, TENT5C, PELI1, PDLIM2, POP7, BRD4, DHRS11, MYCBP, HYAL2, ST6GALNAC5, IGF2BP3, CREB3L2, MRPS2, PDLIM4, NCS1, PPOX, ID3, FGF13, GDPD3
